CPC018 HEPG2 6H-w-7 hydrochloride-10.0
Homo sapiens, Enrichr library LINCS L1000 Chem Pert

Set type: genes differentially expressed after treatment with a drug or compound
Resource: https://clue.io/

Up-regulated or higher (70):
AAK1 ADAMTS8 AFF1 AKAP13 BRD3OS CCKAR CCND2 CENPN CEP104 CHCHD7 CHM CLEC16A COPZ1 CPNE6 CYP2R1 CYTH1 DIMT1 DNTTIP2 DTL EIF4B EPS8 ERVMER34-1 HTR5A IFNAR1 IFNGR1
IGF1R IL16 IMPDH1 ITGB1BP1 ITGB3 KAT7 KCNF1 KCNJ5 KDM4A KHDRBS3 LAMA3 LAPTM4A LMX1B LSM14A LY75 MACO1 MARS1 NOX1 NPBWR2 NR2E3 NR2F6 PCLAF PGAM1 PMP22 PMPCA
PNLIPRP2 PRNP PRPF18 PRY PSMF1 PVALB PVR RARB RPS6KB1 SIGLEC8 SNHG20 SPICE1 ST3GAL6 STUM TALDO1 TANC2 TCF20 TJAP1 TM4SF1 ZNF33B

Down-regulated or lower (18):
- ABCF3 (ATP binding cassette subfamily F member 3)
- ADGRE5 (adhesion G protein-coupled receptor E5)
- AKR1C1 (aldo-keto reductase family 1 member C1)
- ARID1A (AT-rich interaction domain 1A)
- ASF1A (anti-silencing function 1A histone chaperone)
- BEND5 (BEN domain containing 5)
- CD46 (CD46 molecule)
- COL8A1 (collagen type VIII alpha 1 chain)
- DHRS2 (dehydrogenase/reductase 2)
- ESRRA (estrogen related receptor alpha)
- FGA (fibrinogen alpha chain)
- GATA3 (GATA binding protein 3)
- GTSE1 (G2 and S-phase expressed 1)
- PPIG (peptidylprolyl isomerase G)
- SCRN1 (secernin 1)
- STK10 (serine/threonine kinase 10)
- TNFRSF4 (TNF receptor superfamily member 4)
- ZNF862 (zinc finger protein 862)
